Organism: Homo sapiens
Source: Harmonizome dataset RummaGEO Gene Perturbation Signatures
Set type: gene perturbation
Association: gene-gene perturbation associations by differential expression of genes across RNA-seq samples from NCBI GEO
Measurement: gene expression by RNA-seq

Increased expression (93):
AK5, GABRA4, SHISA2, SPATS1, PHLDA1, UBE2S, GADD45A, CHCHD4, XBP1, DUSP5, TMEM158, HNRNPAB, LHX1, OCIAD2, COXFA4L3, PCDHGA10, AKR1E2, RPL37, CHGA, RPL22L1, RPL23, CXCR4, INHBE, COTL1, PSMB4,
CHAC2, CSTA, RAP2B, ARHGAP27, LSM6, TIPE3, CXXC1, VDR, NRIP3, TNFSF13B, LETM1, YRDC, SDC4, UBE2G2, RPL27, MIXL1, CARS2, RPL9, APOBEC3C, PTS, TEX11, STC1, NDUFB3, EBNA1BP2, AMFR,
RAB5IF, GRPEL2, ZNF688, EGR1, TRIM55, HSPE1, CXCL3, RPS10-NUDT3, ST20-MTHFS, APOA2, NOX3, TGFBI, ST8SIA1, MICALL2, TMEM271, SLIRP, ANKRD1, IFFO2, ADCY8, POLR3K, NOP16, RLIG1, PEDS1-UBE2V1, LMO2, FGF5,
HBEGF, POU4F1, CD68, PRELID1, CATSPERZ, ZNF280B, SCARF1, RUNDC1, AKR1C2, ARHGAP22, FAM240B, EIF4A3, BOLA3, CHPT1, MTHFD1L, PSME3, CNIH4, FGF1

Decreased expression (234):
KLF12, HTR2C, HUWE1, FKBP7, EIF5, PTPRZ1, IFITM1, DUOX1, ZBED6, GFRA1, MMP14, SPARC, ECEL1, STMN1, CAPN6, DEPP1, PPY, RBP1, TGM2, HBP1, TOX, LPIN2, KMT2C, PLAT, LMX1A,
UBC, PRELP, NPBWR1, LRRN3, CGB2, IGFL3, MGP, TCF7L2, GOLGA6L4, FUCA1, ERAP2, MYOCD, C1R, DRAXIN, IGF2, POLR2J2, A2M, LMAN1, LRRC17, NLRP2, GRN, TTLL10, TMEM97, PROS1, RPN2,
ST3GAL5, GNAO1, SLC7A8, DEPTOR, ARID5B, POTEF, HLA-DQB2, NPY, RNF213, HRNR, HSP90AA1, PCP4, ABCA5, SORL1, ART5, EPYC, BAHCC1, RAB13, TSC22D3, RAET1G, RUNX1T1, PLA2G2A, NPC2, CLU, KLK6,
OTX1, RXRG, SQLE, ZDBF2, SSPN, ACKR1, PM20D1, ANXA2R, ADCY5, TSC22D1, BTN3A1, BBS2, L3MBTL1, CBLN3, NPNT, SULF1, CADM1, FAM107A, ZNF501, C1orf54, CALCOCO1, C1D, ENPP2, SNAI2, CDC5L,
RIPOR3, PALMD, GPM6B, SAA2, HOXD10, TMEM178B, COL14A1, TRIM36, FGF9, ATRN, EEF1A1, ZMAT4, GPNMB, TUG1, TRANK1, LMO7, ANOS1, ELSPBP1, ARHGDIB, SFRP5, ALPG, LBX2, BCAS3, CPNE5, FAM217B,
PNOC, CA14, HMCN1, PRKDC, CUX1, RAB27B, PGRMC1, FAM161A, ACSF2, CAMK1G, FERMT2, BCL9, TMEFF2, BCOR, HPCAL4, FAM163B, SCD, GPC3, IFITM3, PADI1, NUPR1, F2RL2, WDR48, MC2R, BCL6,
KLHL38, GALNT8, UPB1, NEIL1, EBF4, ISLR, ZNF22, CDH13, ZCRB1, COL5A1, RPL21, WSCD2, GARIN5A, POTEB3, ERG28, SERINC1, DGKA, ATCAY, PEG10, PTGR1, CALD1, FAXDC2, EMP2, RSF1, RNASE4,
PCOLCE, GYPE, YPEL2, TMEM130, GALNT5, HMGB1, FBN1, KMT2E, MPZ, PDGFRA, PLAAT4, EPS8, LMOD1, ACTA2, FAM187A, WASL, ZFP36L1, NBAS, COL2A1, RTN1, PENK, CELF2, OXGR1, ID2, TSPYL4,
CDK2AP2, ARHGAP30, KLK8, OR3A1, KCNB1, PCDHGA9, MFAP5, C16orf89, TMSB15B, COL6A3, NCOR2, IGLON5, EDNRB, C1S, TXLNB, NELL1, MYH16, RFX7, GPM6A, PCDHA8, CYP1B1, STAG3, LMNB2, PCDH18, THBS1,
H3-3B, COX6B2, CNMD, CDH15, EXOC3L4, LALBA, KMT2D, UPK3B, IL1R1

Gene list: GSE213988_0_v_1_rrm2_human
shnc cell line s462ty schwann wt vs shrrm2 cell line s462ty schwann rrm2 knockdown (RummaGEO, )
Study: GSE213988
Link: https://rummageo.com/term-search?q=GSE213988
